Organism: Homo sapiens
Source: Harmonizome dataset CM4AI KOLF21J CRISPRi Gene Perturbation Atlas
Set type: gene perturbation
Association: gene-gene perturbation associations by differential expression of gene A following perturbation of gene B
Measurement: gene expression by RNA-seq

Increased expression (372):
LENG9, SHROOM1, CHPF2, MEIKIN, CLEC4C, LGR6, PRKG2, EXO5, GPR108, KLHDC8B, ZNF816, ALOX5, GLIPR1L1, C3, ZNF211, TEX14, GDF3, ANKFN1, TLR4, ANKRD55, LCP1, ALG10, CD28, CRYBA1, PCP4,
PCSK4, CCDC144A, ECT2L, PHETA1, CYGB, CD93, CAMKK1, CSAG3, H4C13, THSD4, ROBO1, PNMA6A, ALOX15, IL17RC, RAB9B, SCN2A, INHBA, ABCC9, RCSD1, FNDC7, ENPP4, AKAP14, OR2AG1, NOTO, NDST2,
ZFP57, EGFLAM, DNAJC5G, MYO7A, ADAMTS5, SGPP2, PROB1, ADTRP, MFAP5, IL6R, CHD5, DENND6B, THSD1, CYP27B1, HMX2, TCEAL5, AIPL1, GSTT2, CHRNB2, MYL3, MYL5, RTP1, EVPL, CHRNA10, PARVG,
COL15A1, IFI6, SLC23A1, ZNF234, HYKK, SERF1A, UNC45B, RFPL3, ANKRD34A, ASMT, POSTN, CA3, HPGD, ZSCAN22, MS4A15, TJP3, RGPD8, DSCAM, LOC107985101, GPR35, COL24A1, LDB3, BNC1, STMN4, STX19,
PLCZ1, ANO3, COMMD3, TFF2, ASB9, UGT2B4, ERVW-1, TUBA4B, CNGA4, CLDN19, AVPR1A, EFNB1, MAP3K4-AS1, TMT1B, LINC02798, LOC124904542, CFAP97D2, SMIM43, SMIM31, MINDY4B, H1-8, CFAP157, TEKTIP1, NOTCH2NLA, CIAO3,
ATP5F1D, DDC, HNF1B, FAM133A, LGSN, GOLGA6L4, AKR1D1, CLDN9, BRD10, ACOT4, LIPI, DNAI1, ZNF597, KLF11, CES3, PIGZ, LOX, GJA5, IPO13, RNF17, COL6A3, CBLN3, TRHDE, NPIPB7, SHC4,
MPPED1, VCX3B, C9, RGS20, FOXI3, C6orf118, KCNT1, KLRF1, MC1R, MIA, MYH13, ADGRG1, S1PR3, DNM3, NR4A2, C22orf42, CXCR4, KLF4, IL21R, ENOX1, RNASE12, GOLGA6C, HPD, CD248, PEBP4,
DRD3, DRD4, RPS28, INPP4B, PCDHGA4, PCDHGA7, DAB1, PAQR9, DPRX, PIH1D2, GNG3, CHRFAM7A, GABRD, CPO, NEK5, SLC25A52, ACOX2, ABCG8, TM2D1, GAB2, RGS11, DKKL1, NXNL1, RABGGTA, EFCAB9,
GSTT2B, CDK20, GRIN3A, KLK13, CTRB1, GPHA2, ANAPC2, ORM2, SLC25A31, NAT2, RIN3, KLHDC4, TM4SF18, PCSK9, ALOX12B, ADRA2A, ZNF835, SLC36A2, GOLGA8K, LRRC24, FANCG, ADGRD2, CPXM1, CATIP, PROK2,
SLC31A2, KLK7, ILDR2, SLCO2B1, LY96, CEBPA, SLC17A8, LSMEM1, EPHA5, KIFC2, SIGLEC10, SIGLEC14, PRPH2, TMEM31, ITGAD, MT1M, PRSS55, FUT8, ASCL3, MCF2, KANK4, NOS3, ZPLD1, UQCRQ, NOS2,
RGN, NLRP7, FUT4, F13A1, GNB3, SCN3B, DNAH9, BANF2, TRPM6, DPEP1, TMIGD3, CYSRT1, PTPN3, PRP4K, SPATA32, CNTN2, GALNT11, KCNH4, TECTA, CHTF8, MADCAM1, CD82, PSD4, AMPD2, HSPB2,
SLC28A1, CAPZB, KDM6B, TMEM154, CPEB2, TNFAIP6, DDX49, EIF3H, SLC16A10, PERP, POLG2, CHCHD2, CCNE2, LEFTY1, DNAJC7, GDF11, RDM1, FUCA1, PPP1R37, CLEC16A, ARF3, PPM1A, SLC22A2, SHISA9, EIF3B,
MYO9B, ATP6V0B, CHST9, GZF1, TMSB4X, NHS, CRKL, SF3A3, CFAP95, ETV5, TIMM8A, DTNA, TRANK1, NBPF19, HMGCR, CCT8, CLN8, C16orf46, NUTF2, ZFP91, FLYWCH2, NDUFA5, BCL11A, SLC35F6, PCDH7,
KDELR2, FILIP1L, ARFGAP3, TIMP3, CUL3, SRRD, SPATA6, ERH, TAF4, SLC2A8, CD200R1L, USE1, SULT1C4, OXSM, H2AC4, SCARF1, TDRD5, SIAE, TSSK3, UPK1B, CRYAB, LYSMD4, RASGRP1, AFP, MICALL1,
CALCRL, ZSWIM3, CCDC15, FDXR, ZNF91, ACTR2, TMEM50A, TSPAN13, ALG9, HMGCL, LGALS1, YJU2B, MRPL51, KLHDC10, ENTREP1, TMA7, CCNI, NUDT16L1, CWF19L2, GAPVD1, H2AZ2, BAALC

Decreased expression (224):
FUOM, RNF166, CTSB, TMEM143, ZBTB39, SMOC2, SPATS2L, ATP6V0D1, LLGL2, RAD52, STK36, NAF1, SYT17, SH3BP1, PLXNA3, PCYT2, KLF15, ASS1, XKR6, COL10A1, PCDHB5, ZBTB1, HMCN1, CD46, HEMK1,
MEGF6, ING5, TMPO, SLC45A3, RTEL1, EIF2S3, COG5, RAB34, ZC3H6, ABCB9, TSPAN17, VGLL4, TSPAN18, NUDT12, GPX3, BACC1, BET1L, VMA12, NUP210L, LRRC14, FAHD2B, TCF7L2, ZNF133, TNNT2, MRPL30,
SPINK5, CAPS2, PPARA, GPC4, RPS9, EIF4A2, TLCD5, COQ10A, TPGS2, H1-3, SOX12, UBE2E1, MGME1, GCC1, ALDH1A3, GLRA2, ZNF555, NDRG2, IRX3, AOX1, BCS1L, FAM131B, SEPSECS, FBXO6, ZNF692,
MYO1H, COL8A1, ARHGEF5, FMNL1, VIPR2, TMEM263, NBPF15, GPKOW, GRID1, P2RX5, PCDHA11, LEAP2, HNMT, PLAC9, C16orf96, PANK4, SIPA1, RAPGEF3, ADCY6, KCP, H4C2, ZSCAN16, THBS2, IL12RB2, PTPRO,
CHP2, PRRG3, FAM53A, TOR3A, CGREF1, ART5, GHRHR, ZFP69B, C1QTNF6, CST6, CFAP36, KIF18B, GTF2I, IMMT, IGF2BP1, UPK3BL1, TSHZ2, RHOG, TNRC6C, SEPHS1, INPPL1, ALDH1L2, DCHS1, FSIP2, DGKK,
RBFOX2, DYNC2I1, CDC14B, PLPP2, TIMMDC1, MRAP2, FBXO44, ANKRD17, USF3, QKI, EIF2S2, CALN1, CUL1, ANKFY1, ADAMTS10, ORC1, ATP6V0E1, NCK2, ZNF839, WNK2, GAN, GPX8, CCDC66, KCNQ5, PHC1,
BAG2, CHDH, RPL22L1, GNG7, ERMAP, THNSL2, LPAR4, ZNF414, ARMCX5, TNRC18, RCOR2, FLCN, MINDY1, DYRK4, ETNK2, DOLK, PLA2G3, LMLN, PBX3, FN3K, TNNC1, CALB2, EFCAB7, ZNF155, ZNF114,
DLL1, ZSCAN20, PTPRR, LIPT2, SLC9B2, GRIK3, CBARP, IRX2, C19orf73, MAPK3, CP, TYMP, MCPH1, USP38, KEAP1, SMG6, DUSP6, GALNT3, FTL, CBLC, ITSN2, CDO1, CERS6, SKIL, CPNE7,
TAFA4, MKNK1, CR1L, FAM161A, SLC25A29, SPAG7, COBLL1, LAMC2, ADAMTS14, ABCC3, SPDYE12, RNPEPL1, TZMP1, MAPK13, RABEP2, UBE2D4, RBM43, DEXI, TVP23A, INAVA, CCNB1, RPSA2, SHQ1, DPYSL5

Gene set: ASH2L
ash2 (absent, small, or homeotic)-like (Drosophila).  (NCBI Entrez Gene Database, 9070)
